Organism: Mus musculus
Source: Enrichr library HDSigDB Mouse 2021
Set type: gene signatures collected for Huntington's disease research
Resource: https://www.hdinhd.org/

Genes (207):
Aatk, Abca1, Ablim2, Adcy5, Adgrb3, Adgrl3, Alcam, Ank3, Ano4, Aplp1, Apoe, App, Arhgap23, Aspa, Atp2b1, Bin1, Brinp3, Cadm1, Cadm2, Ccdc88a, Cd81, Cd9, Cdc37l1, Cdh19, Cdh20,
Cdk19, Ckb, Cldn11, Clmn, Csmd3, Csrp1, Ctnna2, Ctnna3, Ctnnd2, Daam1, Ddx5, Dgki, Dmd, Dock10, Dock9, Dpyd, Efnb3, Elmo1, Elovl7, Enah, Ephb1, Epn2, Erbb4, Erbin, Fa2h,
Fgfr2, Fhit, Fnbp1, Frmd4b, Frmd5, Fth1, Gab1, Gas7, Gjc3, Gna12, Gnao1, Gpm6a, Gpm6b, Gpr88, Gria2, Grid2, Grik1, Grm3, Grm7, Hspa8, Il1rapl1, Il33, Inf2, Itch, Kcnab1,
Kcnip4, Kcnk13, Kif13a, Kif13b, Kirrel3, Lama2, Limch1, Litaf, Lrrc4c, Lrrtm4, Lsamp, Luzp2, Macrod2, Mag, Magi2, Mal, Maml2, Map2, Map4, Map7, Mapt, Mast3, Mast4, Mbnl2, Mbp,
Mdga2, Micall1, Mobp, Mog, Myo1d, Naaladl2, Nalcn, Nav3, Nbas, Ncam2, Negr1, Nfia, Nkain1, Nkain2, Nlgn1, Npsr1, Nrxn1, Nrxn3, Opalin, Pacrg, Pacs2, Pak1, Pak5, Pcdh11x, Pcdh15,
Pcdh7, Pcp4, Pcyt2, Pde10a, Pde4b, Pde8a, Penk, Pex5l, Phactr1, Phldb1, Phlpp1, Pik3c2b, Plcl1, Plekhg1, Plekhh1, Plp1, Pls1, Polr2a, Ppfia2, Ppp1r16b, Prickle2, Prkcb, Prr5l, Ptgds, Ptn,
Ptprd, Ralyl, Rap1a, Rcbtb1, Rnf220, Robo1, Rora, Rtn1, Rtn4, Scn4b, Sema6d, Sgcz, Shisa4, Shtn1, Sik3, Slain1, Slc24a2, Smad7, Smoc1, Sox10, Spag5, Spock3, Srcin1, St18, St6galnac3,
Stmn4, Strn3, Synj2, Synpr, Sytl2, Tcf4, Tenm2, Thsd7a, Tmbim1, Tmeff1, Tmeff2, Tmem178b, Tmtc2, Tra2a, Trim2, Trim59, Trps1, Tspan2, Ttll5, Ttll7, Ttr, Ttyh2, Tubb4a, Ube2e2, Unc5c,
Vmp1, Xrcc6, Ypel2, Zbtb16, Zbtb20, Zdhhc20, Zeb2

Gene list: Genes Changed In Oligodendrocytes Of R6/2 Vs WT PMID32681824
Study: PMID:32681824
